Gene set: BRD-K84677391_-666_HEPG2_6.0_h_10.0_um
Species: Homo sapiens
Database: Harmonizome dataset LINCS L1000 CMAP Signatures of Differentially Expressed Genes for Small Molecules
Set type: small molecule perturbation
Association: gene-small molecule associations by differential expression of gene following small molecule perturbation
Measurement: gene expression by L1000 assay

Increased expression (55):
- 1060P11.3
- ADCY7 (adenylate cyclase 7)
- C2CD2 (C2 calcium dependent domain containing 2)
- CDK6 (cyclin dependent kinase 6)
- CDKN1C (cyclin dependent kinase inhibitor 1C)
- CHMP4A (charged multivesicular body protein 4A)
- COL15A1 (collagen type XV alpha 1 chain)
- CSGALNACT1 (chondroitin sulfate N-acetylgalactosaminyltransferase 1)
- CSNK1A1 (casein kinase 1 alpha 1)
- CTSH (cathepsin H)
- DDX3Y (DEAD-box helicase 3 Y-linked)
- DNM1L (dynamin 1L)
- DRC9 (dynein regulatory complex subunit 9)
- DUSP10 (dual specificity phosphatase 10)
- EIF1AY (eukaryotic translation initiation factor 1A Y-linked)
- FLRT2 (fibronectin leucine rich transmembrane protein 2)
- FOLR1 (folate receptor alpha)
- FXYD3 (FXYD domain containing ion transport regulator 3)
- FYB1 (FYN binding protein 1)
- GATM (glycine amidinotransferase)
- GTF2A2 (general transcription factor IIA subunit 2)
- ITM2A (integral membrane protein 2A)
- KDM5D (lysine demethylase 5D)
- KLF4 (KLF transcription factor 4)
- KRT14 (keratin 14)
- KRT17 (keratin 17)
- LAMP5 (lysosome associated membrane protein 5)
- LDHB (lactate dehydrogenase B)
- LGALS2 (galectin 2)
- LGALS3 (galectin 3)
- LRRFIP1 (LRR binding FLII interacting protein 1)
- MGLL (monoglyceride lipase)
- NKX3-1 (NK3 homeobox 1)
- NPY (neuropeptide Y)
- PENK (proenkephalin)
- PPARG (peroxisome proliferator activated receptor gamma)
- PRKCB (protein kinase C beta)
- PSMD10 (proteasome 26S subunit, non-ATPase 10)
- RAMP1 (receptor activity modifying protein 1)
- S100P (S100 calcium binding protein P)
- SERPINB2 (serpin family B member 2)
- SFN (stratifin)
- SH3YL1 (SH3 and SYLF domain containing 1)
- SMS (spermine synthase)
- SRSF7 (serine and arginine rich splicing factor 7)
- TACSTD2 (tumor associated calcium signal transducer 2)
- TARBP1 (tRNA guanosine 2 -O-methyltransferase TARBP1)
- TNFAIP3 (TNF alpha induced protein 3)
- TPPP3 (tubulin polymerization promoting protein family member 3)
- TRBC1 (T cell receptor beta constant 1)
- TRH (thyrotropin releasing hormone)
- TSPAN8 (tetraspanin 8)
- TSPYL5 (TSPY like 5)
- UBE2A (ubiquitin conjugating enzyme E2 A)
- WFDC2 (WAP four-disulfide core domain 2)

Decreased expression (49):
TMEM158 MFAP5 CLEC2B ARHGDIA KCNJ16 CPA3 TXNDC9 SLC26A3 SGCE XIST RRAGD LAMA4 SLC2A5 DPYSL3 PTPRO AEBP1 SPOCK1 FGFR2 KRT18 IL1R2 GAL PTPRZ1 RPL37A BCAT1 CPE
TIMP3 PDGFRL SATB1 NNMT TUBB2B IGHM LOX CITED2 THBS2 CHI3L1 AQP1 FHL1 COL11A1 IGFBP4 PCSK1N CDC20 TACC2 CCN2 SNX7 CBS FABP7 PLK1 SDC2 SULF1
